Organism: Homo sapiens
Source: Enrichr library LINCS L1000 Chem Pert
Set type: genes differentially expressed after treatment with a drug or compound
Resource: https://clue.io/

Up-regulated or higher (54):
ABI2, ACSL5, ADRA1A, AIPL1, AOX1, AP2S1, ARID4B, ASIC2, ATF7IP, BBIP1, BCL2, BMP8B, CAPNS1, CDK10, CEBPZ, CHRNA2, CORO1A, CSNK1G1, CYP4F11, DCHS2, DCLK1, DLG3, ECEL1, ERLIN2, ESR1,
FEZ1, FKBP1A, GDI2, GGCX, GNG5, GYG2, HEBP1, HLF, HLTF, HTR3A, IGHM, IL16, KAZN, LAMB4, MACF1, MAP2K7, MMP1, MVB12B, MYLK, OPRM1, PKP3, PPP1R14B, PTPN21, RREB1, SPATA6,
TMEM258, TMT1A, TRIB3, YIPF1

Down-regulated or lower (83):
- ENPP1 (ectonucleotide pyrophosphatase/phosphodiesterase 1)
- AOX1 (aldehyde oxidase 1)
- LDOC1 (LDOC1 regulator of NFKB signaling)
- EIF2S2 (eukaryotic translation initiation factor 2 subunit beta)
- ATP6V0A2 (ATPase H+ transporting V0 subunit a2)
- KLK10 (kallikrein related peptidase 10)
- DECR2 (2,4-dienoyl-CoA reductase 2)
- ASMT (acetylserotonin O-methyltransferase)
- AKAP9 (A-kinase anchoring protein 9)
- RAB11B (RAB11B, member RAS oncogene family)
- CIZ1 (CDKN1A interacting zinc finger protein 1)
- HEY1 (hes related family bHLH transcription factor with YRPW motif 1)
- NALF2 (NALCN channel auxiliary factor 2)
- IL1R2 (interleukin 1 receptor type 2)
- ATG3 (autophagy related 3)
- STAMBP (STAM binding protein)
- HLA-DRA (major histocompatibility complex, class II, DR alpha)
- CRB1 (crumbs cell polarity complex component 1)
- CDC14B (cell division cycle 14B)
- EPS8L1 (EPS8 signaling adaptor L1)
- SCCPDH (saccharopine dehydrogenase (putative))
- DSN1 (DSN1 component of MIS12 kinetochore complex)
- NRSN2 (neurensin 2)
- PER2 (period circadian regulator 2)
- NENF (neudesin neurotrophic factor)
- HMBS (hydroxymethylbilane synthase)
- BRD3OS (BRD3 opposite strand)
- ELK1 (ETS transcription factor ELK1)
- DKC1 (dyskerin pseudouridine synthase 1)
- ZNF814 (zinc finger protein 814)
- CLTA (clathrin light chain A)
- AP1S1 (adaptor related protein complex 1 subunit sigma 1)
- CFAP410 (cilia and flagella associated protein 410)
- DLG3 (discs large MAGUK scaffold protein 3)
- PGAM1 (phosphoglycerate mutase 1)
- BBLN (bublin coiled coil protein)
- DSTNP2 (DSTN pseudogene 2)
- CAND2 (cullin associated and neddylation dissociated 2 (putative))
- DDX27 (DEAD-box helicase 27)
- AKR1C1 (aldo-keto reductase family 1 member C1)
- TBC1D4 (TBC1 domain family member 4)
- AAK1 (AP2 associated kinase 1)
- AGL (amylo-alpha-1,6-glucosidase and 4-alpha-glucanotransferase)
- BRCA2 (BRCA2 DNA repair associated)
- POLB (DNA polymerase beta)
- C1orf56 (chromosome 1 open reading frame 56)
- ARHGAP35 (Rho GTPase activating protein 35)
- APMAP (adipocyte plasma membrane associated protein)
- PTPRC (protein tyrosine phosphatase receptor type C)
- WASHC3 (WASH complex subunit 3)
- PDE4DIP (phosphodiesterase 4D interacting protein)
- ABCF2 (ATP binding cassette subfamily F member 2)
- HLF (HLF transcription factor, PAR bZIP family member)
- ADAMTS13 (ADAM metallopeptidase with thrombospondin type 1 motif 13)
- TMEM230 (transmembrane protein 230)
- RALBP1 (ralA binding protein 1)
- CDH6 (cadherin 6)
- NPM3 (nucleophosmin/nucleoplasmin 3)
- DPT (dermatopontin)
- CAND1 (cullin associated and neddylation dissociated 1)
- CHKA (choline kinase alpha)
- IARS2 (isoleucyl-tRNA synthetase 2, mitochondrial)
- ARPC4 (actin related protein 2/3 complex subunit 4)
- CCDC25 (coiled-coil domain containing 25)
- IL22RA1 (interleukin 22 receptor subunit alpha 1)
- CACNB1 (calcium voltage-gated channel auxiliary subunit beta 1)
- ISG20 (interferon stimulated exonuclease gene 20)
- AP1S2 (adaptor related protein complex 1 subunit sigma 2)
- EPS8L2 (EPS8 signaling adaptor L2)
- PVR (PVR cell adhesion molecule)
- ATG13 (autophagy related 13)
- CHPF2 (chondroitin polymerizing factor 2)
- COL2A1 (collagen type II alpha 1 chain)
- WSB1 (WD repeat and SOCS box containing 1)
- RIMS2 (regulating synaptic membrane exocytosis 2)
- CACNG4 (calcium voltage-gated channel auxiliary subunit gamma 4)
- STUM (stum, mechanosensory transduction mediator homolog)
- MCTP1 (multiple C2 and transmembrane domain containing 1)
- KLHL26 (kelch like family member 26)
- DNTTIP2 (deoxynucleotidyltransferase terminal interacting protein 2)
- TCOF1 (treacle ribosome biogenesis factor 1)
- AKAP8L (A-kinase anchoring protein 8 like)
- COL4A4 (collagen type IV alpha 4 chain)

Set: CPC015 SKB 24H-desoxymetasone-10.0
